SETD4
Homo sapiens, Harmonizome dataset CM4AI KOLF21J CRISPRi Gene Perturbation Atlas

SET domain containing 4.  (NCBI Entrez Gene Database, 54093)

Set type: gene perturbation
Association: gene-gene perturbation associations by differential expression of gene A following perturbation of gene B
Measurement: gene expression by RNA-seq

Increased expression (253):
PCDHB11, DUXB, IZUMO3, NANOS3, MGAM2, GFRA3, BTLA, OSGIN1, CCL5, LYVE1, TYRP1, GIP, FAM167A, SLC6A2, MAP1LC3C, LOC390937, DNMT3L, HBA2, ARHGDIB, SLC22A16, SRL, TMEM212, HRH4, MYO7B, GABRA1,
SSTR5, PNOC, SPHK1, KLLN, CSNK2A3, ITIH2, PRR22, LVRN, FAM9B, SLC10A6, ARSH, S100A1, LGI1, MAGED4, SFXN3, GIMAP8, SERF1A, RFPL3, C9orf152, TMEM71, LCN10, SPINK6, KCNE1, KCNE3, PFKFB1,
C4orf17, LOC107986837, PNMA8B, STING1, RAG1, AVPR1A, GPX5, TAS2R60, MYH6, FRG2C, FIMP1, TMEM40, CCDC9B, PLAAT2, AJM1, SPMAP2L, SMIM47, NOTCH2NLB, LOC124902436, SRARP, IHO1, TMEM225B, CBY2, CFAP157, CCDC187,
RAB36, TSPAN1, ZNF575, PTP4A1, CATSPERD, MEOX2, CKM, OLAH, ZSWIM2, CCR6, NXPE1, TRIM60, TLR7, CREB3L3, MYOC, CFC1, REP15, F5, DYNAP, SOAT2, OOSP2, BARX1, TACR2, CACNG4, ATP2B3,
CLDN2, TREH, SPEF1, NCR3LG1, LRRC36, OCM, TF, LPAR5, NUTM2D, DDX4, FOXS1, PPEF2, RBM20, YWHAB, AQP7, PATE2, SPHKAP, CLPSL2, PIRT, EGR2, MYF6, C11orf16, NPFFR1, TDRD12, RNASE11,
F11, EMP1, CTAGE9, PCDHGA7, RSPH10B2, COMP, ZNF541, OPRK1, GAB4, CCL25, FBXO47, CDH10, B4GALNT1, CHAD, TMPRSS13, PLA2G5, OR10G3, ICAM4, OR14A2, FAIM2, ALDH3A1, GPR150, OR13G1, SLC25A34, ADAM29,
RAB7B, ANXA1, ADAP1, PRG2, CDH22, SYNGR4, SYTL4, CYP2J2, SLC4A1, THEM5, PASD1, TMEM31, YBX3, GOLGA8H, LHX5, A1CF, GPR179, YBX1, APP-DT, ERICH5, PPP2R2A, SDHAF1, PCCA, PRDX6, IL2RB,
MRPL17, RANGRF, POLR1A, POLDIP3, H4C16, MTBP, UBE2E1, NHEJ1, SNRPD2, SPIN3, PYGO1, CR2, BCL10, ADPRM, TBC1D10B, MRE11, CMKLR1, DIP2A, DISP2, GLYATL1, AQR, DDX18, IGSF5, RAB3B, DRICH1,
MAP3K7CL, UBB, RDH13, FANCC, NOX4, UQCRQ, BAHD1, BTF3, SHE, SCN4B, INSYN2B, ADRA2B, MYOZ1, PPP1R3C, CACNB3, SLC16A1, SLC35A2, STAMBPL1, KRT10, FRMPD3, H2AC11, PSMD12, NVL, LSAMP, RMP64,
PLXNC1, SHC2, MTAP, GCC2, CSNK1D, PMS1, SENP2, ERVMER34-1, TRIP12, CYBA, GID8, FANK1, PFDN5, ZNF28, ZNF268, MAPK3, NUDT3, NAF1, MAP3K8, DNAJA2, CELF2, ZNHIT1, PPP1R11, CCDC93, ATXN7L3,
SLC3A2, ZNF599, SKA2

Decreased expression (120):
- LOC124904542 (uncharacterized LOC124904542)
- RHBDL2 (rhomboid like 2)
- TAC1 (tachykinin precursor 1)
- ENTPD2 (ectonucleoside triphosphate diphosphohydrolase 2)
- MIB2 (MIB E3 ubiquitin protein ligase 2)
- CLIC2 (CLIC family member 2)
- CORO2A (coronin 2A)
- TLE4 (TLE family member 4, transcriptional corepressor)
- WDR1 (WD repeat domain 1)
- FAM184A (family with sequence similarity 184 member A)
- ELOVL2 (ELOVL fatty acid elongase 2)
- DRC10 (dynein regulatory complex subunit 10)
- PRRC2A (proline rich coiled-coil 2A)
- IPO9 (importin 9)
- RNASEH2B (ribonuclease H2 subunit B)
- TECPR1 (tectonin beta-propeller repeat containing 1)
- OR10A2 (olfactory receptor family 10 subfamily A member 2)
- TSPAN8 (tetraspanin 8)
- AVP (arginine vasopressin)
- ATG4A (autophagy related 4A cysteine peptidase)
- FMO3 (flavin containing dimethylaniline monoxygenase 3)
- MYL5 (myosin light chain 5)
- TNFSF9 (TNF superfamily member 9)
- IL17C (interleukin 17C)
- NXPH3 (neurexophilin 3)
- CYP4Z1 (cytochrome P450 family 4 subfamily Z member 1)
- CORO6 (coronin 6)
- MMP21 (matrix metallopeptidase 21)
- PLK5 (polo like kinase 5 (inactive))
- VSTM2A (V-set and transmembrane domain containing 2A)
- PGAM2 (phosphoglycerate mutase 2)
- CHADL (chondroadherin like)
- C19orf73 (chromosome 19 open reading frame 73)
- MYCT1 (MYC target 1)
- CSAG3 (CSAG family member 3)
- PTGER3 (prostaglandin E receptor 3)
- RPL3L (ribosomal protein L3 like)
- TTLL2 (tubulin tyrosine ligase like 2)
- HBA1 (hemoglobin subunit alpha 1)
- UPK1B (uroplakin 1B)
- HSPA1B (heat shock protein family A (Hsp70) member 1B)
- FKBP1C (FKBP prolyl isomerase family member 1C)
- SLC2A9 (solute carrier family 2 member 9)
- AZIN2 (antizyme inhibitor 2)
- HLA-DOB (major histocompatibility complex, class II, DO beta)
- GDPD3 (glycerophosphodiester phosphodiesterase domain containing 3)
- NBPF26 (NBPF member 26)
- PKLR (pyruvate kinase L/R)
- RIOX2 (ribosomal oxygenase 2)
- TMEM115 (transmembrane protein 115)
- IGSF11 (immunoglobulin superfamily member 11)
- RIC1 (RIC1 partner of RAB6A GEF complex)
- VPS18 (VPS18 core subunit of CORVET and HOPS complexes)
- ITGB5 (integrin subunit beta 5)
- IL13RA1 (interleukin 13 receptor subunit alpha 1)
- UBR5 (ubiquitin protein ligase E3 component n-recognin 5)
- METAP2 (methionyl aminopeptidase 2)
- SEC14L4 (SEC14 like lipid binding 4)
- CHRNA3 (cholinergic receptor nicotinic alpha 3 subunit)
- TAC4 (tachykinin precursor 4)
- BAZ1B (bromodomain adjacent to zinc finger domain 1B)
- TTLL11 (tubulin tyrosine ligase like 11)
- NTNG2 (netrin G2)
- PROKR2 (prokineticin receptor 2)
- TRAF1 (TNF receptor associated factor 1)
- SPATA2L (spermatogenesis associated 2 like)
- EFCAB5 (EF-hand calcium binding domain 5)
- NBPF10 (NBPF member 10)
- ASIC1 (acid sensing ion channel subunit 1)
- SLC5A2 (solute carrier family 5 member 2)
- MRPS31 (mitochondrial ribosomal protein S31)
- FMNL2 (formin like 2)
- CEP104 (centrosomal protein 104)
- EHD3 (EH domain containing 3)
- YIPF5 (Yip1 domain family member 5)
- SMCHD1 (structural maintenance of chromosomes flexible hinge domain containing 1)
- GAR1 (GAR1 ribonucleoprotein)
- ADCY5 (adenylate cyclase 5)
- LRP3 (LDL receptor related protein 3)
- ZNF688 (zinc finger protein 688)
- MARCHF10 (membrane associated ring-CH-type finger 10)
- DNAJC24 (DnaJ heat shock protein family (Hsp40) member C24)
- TRO (trophinin)
- DBP (D-box binding PAR bZIP transcription factor)
- MAP3K3 (mitogen-activated protein kinase kinase kinase 3)
- SPSB3 (splA/ryanodine receptor domain and SOCS box containing 3)
- WFS1 (wolframin ER transmembrane glycoprotein)
- FOXK2 (forkhead box K2)
- VTI1B (vesicle transport through interaction with t-SNAREs 1B)
- DUSP1 (dual specificity phosphatase 1)
- PDK2 (pyruvate dehydrogenase kinase 2)
- QARS1 (glutaminyl-tRNA synthetase 1)
- AKTIP (AKT interacting protein)
- ANP32E (acidic nuclear phosphoprotein 32 family member E)
- PPP6R2 (protein phosphatase 6 regulatory subunit 2)
- CERS5 (ceramide synthase 5)
- MRPL42 (mitochondrial ribosomal protein L42)
- SOX7 (SRY-box transcription factor 7)
- TCP11L2 (t-complex 11 like 2)
- DNAJC28 (DnaJ heat shock protein family (Hsp40) member C28)
- NACAD (NAC alpha domain containing)
- ZNF701 (zinc finger protein 701)
- ZSCAN30 (zinc finger and SCAN domain containing 30)
- GMCL1 (germ cell-less 1, spermatogenesis associated)
- NLGN4X (neuroligin 4 X-linked)
- CDYL (chromodomain Y like)
- TANK (TRAF family member associated NFKB activator)
- CAT (catalase)
- MACIR (macrophage immunometabolism regulator)
- AK9 (adenylate kinase 9)
- CHPF2 (chondroitin polymerizing factor 2)
- NOXRED1 (NADP dependent oxidoreductase domain containing 1)
- TP53TG5 (TP53 target 5)
- EEF1AKMT3 (EEF1A lysine methyltransferase 3)
- AADACL3 (arylacetamide deacetylase like 3)
- CD79B (CD79b molecule)
- TRIM59 (tripartite motif containing 59)
- KLHL24 (kelch like family member 24)
- PREX1 (phosphatidylinositol-3,4,5-trisphosphate dependent Rac exchange factor 1)
- LRMDA (leucine rich melanocyte differentiation associated)
